# Fusidic acid_HS-578T

Organism: Homo sapiens
Source: Harmonizome dataset Tahoe Therapeutics Tahoe 100M Perturbation Atlas
Set type: drug perturbation
Association: gene-drug perturbation associations by differential expression of gene following drug perturbation
Measurement: gene expression by RNA-seq

Fusidic acid perturbation in HS-578T cell line (Tahoe Therapeutics)

Increased expression (100):
- COL6A3 (collagen type VI alpha 3 chain)
- FN1 (fibronectin 1)
- HSPA5 (heat shock protein family A (Hsp70) member 5)
- SERPINE1 (serpin family E member 1)
- HSP90B1 (heat shock protein 90 beta family member 1)
- CXCL8 (C-X-C motif chemokine ligand 8)
- CALR (calreticulin)
- ENO1 (enolase 1)
- ASPH (aspartate beta-hydroxylase)
- ITGA2 (integrin subunit alpha 2)
- PLOD2 (procollagen-lysine,2-oxoglutarate 5-dioxygenase 2)
- LDHA (lactate dehydrogenase A)
- ITGB1 (integrin subunit beta 1)
- PARP14 (poly(ADP-ribose) polymerase family member 14)
- CANX (calnexin)
- EXT1 (exostosin glycosyltransferase 1)
- RND3 (Rho family GTPase 3)
- HIVEP2 (HIVEP zinc finger 2)
- HNRNPA2B1 (heterogeneous nuclear ribonucleoprotein A2/B1)
- STAT1 (signal transducer and activator of transcription 1)
- MYH9 (myosin heavy chain 9)
- LAMC1 (laminin subunit gamma 1)
- DCBLD2 (discoidin, CUB and LCCL domain containing 2)
- PKM (pyruvate kinase M1/2)
- ST3GAL1 (ST3 beta-galactoside alpha-2,3-sialyltransferase 1)
- YWHAZ (tyrosine 3-monooxygenase/tryptophan 5-monooxygenase activation protein zeta)
- APP (amyloid beta precursor protein)
- HSP90AB1 (heat shock protein 90 alpha family class B member 1)
- VMP1 (vacuole membrane protein 1)
- ZBTB38 (zinc finger and BTB domain containing 38)
- NAV2 (neuron navigator 2)
- CD44 (CD44 molecule (IN blood group))
- WWTR1 (WW domain containing transcription regulator 1)
- INHBA (inhibin subunit beta A)
- SOD2 (superoxide dismutase 2)
- PLEC (plectin)
- HSP90AA1 (heat shock protein 90 alpha family class A member 1)
- NFE2L1 (NFE2 like bZIP transcription factor 1)
- SLC4A7 (solute carrier family 4 member 7)
- FTH1 (ferritin heavy chain 1)
- TMSB4X (thymosin beta 4 X-linked)
- SP100 (SP100 nuclear body protein)
- PJA2 (praja ring finger ubiquitin ligase 2)
- MACF1 (microtubule actin crosslinking factor 1)
- RIGI (RNA sensor RIG-I)
- TUBB (tubulin beta class I)
- PDIA4 (protein disulfide isomerase family A member 4)
- MAP4K4 (mitogen-activated protein kinase kinase kinase kinase 4)
- ALCAM (activated leukocyte cell adhesion molecule)
- SMAD3 (SMAD family member 3)
- JAG1 (jagged canonical Notch ligand 1)
- HYOU1 (hypoxia up-regulated 1)
- PDLIM5 (PDZ and LIM domain 5)
- SRRM2 (serine/arginine repetitive matrix 2)
- PPFIBP1 (PPFIB scaffold protein 1)
- NPM1 (nucleophosmin 1)
- KLF7 (KLF transcription factor 7)
- PPP1R15A (protein phosphatase 1 regulatory subunit 15A)
- NALF1 (NALCN channel auxiliary factor 1)
- HSPA8 (heat shock protein family A (Hsp70) member 8)
- HDAC9 (histone deacetylase 9)
- TNFAIP3 (TNF alpha induced protein 3)
- CEP95 (centrosomal protein 95)
- SAMD9 (sterile alpha motif domain containing 9)
- ZSWIM6 (zinc finger SWIM-type containing 6)
- CLTC (clathrin heavy chain)
- PRKDC (protein kinase, DNA-activated, catalytic subunit)
- EEF2 (eukaryotic translation elongation factor 2)
- MBNL1 (muscleblind like splicing regulator 1)
- FBXL13 (F-box and leucine rich repeat protein 13)
- CTSB (cathepsin B)
- ERRFI1 (ERBB receptor feedback inhibitor 1)
- KIAA1217 (KIAA1217)
- MAP4 (microtubule associated protein 4)
- CENPF (centromere protein F)
- AHNAK (AHNAK nucleoprotein)
- CD2AP (CD2 associated protein)
- SPTBN1 (spectrin beta, non-erythrocytic 1)
- PRELID2 (PRELI domain containing 2)
- OSBPL8 (oxysterol binding protein like 8)
- SFTPA2 (surfactant protein A2)
- H1-0 (H1.0 linker histone)
- YWHAB (tyrosine 3-monooxygenase/tryptophan 5-monooxygenase activation protein beta)
- COL6A2 (collagen type VI alpha 2 chain)
- FMNL2 (formin like 2)
- LOX (lysyl oxidase)
- ATP2B4 (ATPase plasma membrane Ca2+ transporting 4)
- GJA1 (gap junction protein alpha 1)
- C3orf52 (chromosome 3 open reading frame 52)
- BZW1 (basic leucine zipper and W2 domains 1)
- TFPI (tissue factor pathway inhibitor)
- TPR (translocated promoter region, nuclear basket protein)
- ADAR (adenosine deaminase RNA specific)
- CD164 (CD164 molecule)
- ARRDC3 (arrestin domain containing 3)
- RPN1 (ribophorin I)
- PGM3 (phosphoglucomutase 3)
- BACE2 (beta-secretase 2)
- SSR3 (signal sequence receptor subunit 3)
- CAPRIN2 (caprin family member 2)

Decreased expression (100):
- IGFBP3 (insulin like growth factor binding protein 3)
- NDRG1 (N-myc downstream regulated 1)
- COL1A1 (collagen type I alpha 1 chain)
- PSD3 (pleckstrin and Sec7 domain containing 3)
- TIMP3 (TIMP metallopeptidase inhibitor 3)
- CADM1 (cell adhesion molecule 1)
- GAPDH (glyceraldehyde-3-phosphate dehydrogenase)
- NKAIN3 (sodium/potassium transporting ATPase interacting 3)
- PDE10A (phosphodiesterase 10A)
- CDH13 (cadherin 13)
- JARID2 (jumonji and AT-rich interaction domain containing 2)
- COL5A1 (collagen type V alpha 1 chain)
- KCNMA1 (potassium calcium-activated channel subfamily M alpha 1)
- TRIO (trio Rho guanine nucleotide exchange factor)
- COL1A2 (collagen type I alpha 2 chain)
- VIM (vimentin)
- DPYD (dihydropyrimidine dehydrogenase)
- FNDC3B (fibronectin type III domain containing 3B)
- VEGFA (vascular endothelial growth factor A)
- TRPS1 (transcriptional repressor GATA binding 1)
- ADAMTS6 (ADAM metallopeptidase with thrombospondin type 1 motif 6)
- SLC24A3 (solute carrier family 24 member 3)
- KIF13A (kinesin family member 13A)
- SPARC (secreted protein acidic and cysteine rich)
- TMEM165 (transmembrane protein 165)
- UBR5 (ubiquitin protein ligase E3 component n-recognin 5)
- FBN1 (fibrillin 1)
- COL6A1 (collagen type VI alpha 1 chain)
- PTPRG (protein tyrosine phosphatase receptor type G)
- REV3L (REV3 like, DNA directed polymerase zeta catalytic subunit)
- QKI (QKI, KH domain containing RNA binding)
- PRR16 (proline rich 16)
- RPL28 (ribosomal protein L28)
- MKLN1 (muskelin 1)
- SUPT3H (SPT3 homolog, SAGA and STAGA complex component)
- CD109 (CD109 molecule)
- ZFPM2 (zinc finger protein, FOG family member 2)
- SLC5A3 (solute carrier family 5 member 3)
- ACTG1 (actin gamma 1)
- ZFAND3 (zinc finger AN1-type containing 3)
- ATP13A3 (ATPase 13A3)
- ITPR1 (inositol 1,4,5-trisphosphate receptor type 1)
- AFF3 (ALF transcription elongation factor 3)
- TSC22D2 (TSC22 domain family member 2)
- KDM4C (lysine demethylase 4C)
- CALD1 (caldesmon 1)
- ZBTB20 (zinc finger and BTB domain containing 20)
- LIMS1 (LIM zinc finger domain containing 1)
- DPYSL3 (dihydropyrimidinase like 3)
- RERE (arginine-glutamic acid dipeptide repeats)
- RHEB (Ras homolog, mTORC1 binding)
- AGAP1 (ArfGAP with GTPase domain, ankyrin repeat and PH domain 1)
- ENO2 (enolase 2)
- CLMP (CXADR like cell adhesion molecule)
- ADAM12 (ADAM metallopeptidase domain 12)
- ABI3BP (ABI family member 3 binding protein)
- TMEM158 (transmembrane protein 158)
- RFX2 (regulatory factor X2)
- SBF2 (SET binding factor 2)
- GBE1 (1,4-alpha-glucan branching enzyme 1)
- ZMYND8 (zinc finger MYND-type containing 8)
- PPP3CC (protein phosphatase 3 catalytic subunit gamma)
- STC1 (stanniocalcin 1)
- RBMS3 (RNA binding motif single stranded interacting protein 3)
- SETD5 (SET domain containing 5)
- HSPG2 (heparan sulfate proteoglycan 2)
- CA12 (carbonic anhydrase 12)
- RPS25 (ribosomal protein S25)
- DIP2C (DIP2 acetate--CoA ligase C (putative))
- EFNA5 (ephrin A5)
- MARCHF6 (membrane associated ring-CH-type finger 6)
- TENM3 (teneurin transmembrane protein 3)
- TMSB10 (thymosin beta 10)
- PFKFB4 (6-phosphofructo-2-kinase/fructose-2,6-biphosphatase 4)
- RAB6A (RAB6A, member RAS oncogene family)
- TFG (trafficking from ER to golgi regulator)
- USP3 (ubiquitin specific peptidase 3)
- PHF21A (PHD finger protein 21A)
- PTMA (prothymosin alpha)
- ASAP1 (ArfGAP with SH3 domain, ankyrin repeat and PH domain 1)
- GNAS (GNAS complex locus)
- ATG7 (autophagy related 7)
- MRPS6 (mitochondrial ribosomal protein S6)
- TRAM1 (translocation associated membrane protein 1)
- SLC25A37 (solute carrier family 25 member 37)
- TIMP1 (TIMP metallopeptidase inhibitor 1)
- SULF1 (sulfatase 1)
- SLC25A36 (solute carrier family 25 member 36)
- ZNF292 (zinc finger protein 292)
- FGFR1 (fibroblast growth factor receptor 1)
- GOLGA4 (golgin A4)
- ERO1A (endoplasmic reticulum oxidoreductase 1 alpha)
- ITPR2 (inositol 1,4,5-trisphosphate receptor type 2)
- KDM4B (lysine demethylase 4B)
- COL7A1 (collagen type VII alpha 1 chain)
- RPL35A (ribosomal protein L35a)
- PGK1 (phosphoglycerate kinase 1)
- RAB2A (RAB2A, member RAS oncogene family)
- PTEN (phosphatase and tensin homolog)
- HP1BP3 (heterochromatin protein 1 binding protein 3)
